Organism: Homo sapiens
Source: Harmonizome dataset Tahoe Therapeutics Tahoe 100M Perturbation Atlas
Set type: drug perturbation
Association: gene-drug perturbation associations by differential expression of gene following drug perturbation
Measurement: gene expression by RNA-seq

Increased expression (100):
- MTSS1 (MTSS I-BAR domain containing 1)
- TGM2 (transglutaminase 2)
- PODXL (podocalyxin like)
- FTH1 (ferritin heavy chain 1)
- MSN (moesin)
- HSPG2 (heparan sulfate proteoglycan 2)
- MT1E (metallothionein 1E)
- LAMA5 (laminin subunit alpha 5)
- HERC4 (HECT and RLD domain containing E3 ubiquitin protein ligase 4)
- SLCO4A1 (solute carrier organic anion transporter family member 4A1)
- PCDH1 (protocadherin 1)
- NAV2 (neuron navigator 2)
- SLC2A1 (solute carrier family 2 member 1)
- EEF1G (eukaryotic translation elongation factor 1 gamma)
- INTS6 (integrator complex subunit 6)
- NCOR2 (nuclear receptor corepressor 2)
- AKAP13 (A-kinase anchoring protein 13)
- CDKN2A (cyclin dependent kinase inhibitor 2A)
- HIVEP2 (HIVEP zinc finger 2)
- SMAD3 (SMAD family member 3)
- HSP90AA1 (heat shock protein 90 alpha family class A member 1)
- CEMIP (cell migration inducing hyaluronidase 1)
- MRPS6 (mitochondrial ribosomal protein S6)
- FNDC3B (fibronectin type III domain containing 3B)
- HSPH1 (heat shock protein family H (Hsp110) member 1)
- DOK5 (docking protein 5)
- IRAK2 (interleukin 1 receptor associated kinase 2)
- SLC5A3 (solute carrier family 5 member 3)
- FNIP1 (folliculin interacting protein 1)
- SRRM2 (serine/arginine repetitive matrix 2)
- PDXDC1 (pyridoxal dependent decarboxylase domain containing 1)
- MEGF6 (multiple EGF like domains 6)
- NRIP1 (nuclear receptor interacting protein 1)
- TM9SF4 (transmembrane 9 superfamily member 4)
- N4BP2L2 (NEDD4 binding protein 2 like 2)
- CLIC4 (CLIC family member 4)
- RNF217 (ring finger protein 217)
- VEGFA (vascular endothelial growth factor A)
- WNK1 (WNK lysine deficient protein kinase 1)
- LYST (lysosomal trafficking regulator)
- ABTB2 (ankyrin repeat and BTB domain containing 2)
- IGF2 (insulin like growth factor 2)
- ITPR3 (inositol 1,4,5-trisphosphate receptor type 3)
- KCNMA1 (potassium calcium-activated channel subfamily M alpha 1)
- BNIP3L (BCL2 interacting protein 3 like)
- AOPEP (aminopeptidase O (putative))
- SH3PXD2A (SH3 and PX domains 2A)
- RAD51B (RAD51 paralog B)
- OSMR (oncostatin M receptor)
- AGO3 (argonaute RISC catalytic component 3)
- P4HB (prolyl 4-hydroxylase subunit beta)
- MUC5AC (mucin 5AC, oligomeric mucus/gel-forming)
- BCAR1 (BCAR1 scaffold protein, Cas family member)
- ZMIZ1 (zinc finger MIZ-type containing 1)
- OGT (O-linked N-acetylglucosamine (GlcNAc) transferase)
- MXRA5 (matrix remodeling associated 5)
- ATP2B4 (ATPase plasma membrane Ca2+ transporting 4)
- ATP9A (ATPase phospholipid transporting 9A)
- SOD2 (superoxide dismutase 2)
- GBE1 (1,4-alpha-glucan branching enzyme 1)
- NDRG1 (N-myc downstream regulated 1)
- SLC6A8 (solute carrier family 6 member 8)
- AGAP1 (ArfGAP with GTPase domain, ankyrin repeat and PH domain 1)
- MBNL1 (muscleblind like splicing regulator 1)
- CD68 (CD68 molecule)
- C1D (C1D nuclear receptor corepressor)
- PLS3 (plastin 3)
- CYB5R3 (cytochrome b5 reductase 3)
- COG6 (component of oligomeric golgi complex 6)
- ZMIZ2 (zinc finger MIZ-type containing 2)
- FLNA (filamin A)
- CSMD2 (CUB and Sushi multiple domains 2)
- BTBD10 (BTB domain containing 10)
- YOD1 (YOD1 deubiquitinase)
- ANTXR2 (ANTXR cell adhesion molecule 2)
- APLP2 (amyloid beta precursor like protein 2)
- COL27A1 (collagen type XXVII alpha 1 chain)
- TRIM25 (tripartite motif containing 25)
- TBC1D2 (TBC1 domain family member 2)
- MPRIP (myosin phosphatase Rho interacting protein)
- EGFR (epidermal growth factor receptor)
- SHC1 (SHC adaptor protein 1)
- RERE (arginine-glutamic acid dipeptide repeats)
- GPRC5A (G protein-coupled receptor class C group 5 member A)
- LUZP1 (leucine zipper protein 1)
- EFNA5 (ephrin A5)
- EGLN3 (egl-9 family hypoxia inducible factor 3)
- TBC1D8 (TBC1 domain family member 8)
- KDM4C (lysine demethylase 4C)
- RELA (RELA proto-oncogene, NF-kB subunit)
- LENG8 (leukocyte receptor cluster member 8)
- MT2A (metallothionein 2A)
- EEF2 (eukaryotic translation elongation factor 2)
- RCOR1 (REST corepressor 1)
- SLC38A2 (solute carrier family 38 member 2)
- PLOD1 (procollagen-lysine,2-oxoglutarate 5-dioxygenase 1)
- ARHGAP21 (Rho GTPase activating protein 21)
- ATXN1 (ataxin 1)
- SPIRE1 (spire type actin nucleation factor 1)
- ZNF395 (zinc finger protein 395)

Decreased expression (100):
TIMP3, CD55, AHNAK, HSPA5, PTMA, TMSB10, IL1RAPL1, TMSB4X, S100A10, EMP1, ARL6IP1, LMNA, FLNB, GAPDH, NAMPT, DPYD, ITGA6, ERC2, SULF1, CLU, HSP90B1, ARFGEF2, EZR, ENO1, CAV1,
ANXA2, H1-0, KDM3A, KRT17, ANLN, PHLDB2, RPS21, CANX, YWHAB, TRIO, RBM39, NEK7, ANKRD33B, SAMD9, SF3B2, RPS8, OGA, CALM2, CAVIN1, MYOF, ANXA1, PJA2, KRT6A, MECOM, ITGBL1,
BZW1, YWHAZ, HSP90AB1, ITGA2, RPL8, ATP1B1, RPLP1, NUCKS1, CUL4B, FSCN1, NRG1, TPX2, MKI67, RPLP2, RPS3, GNAS, S100A2, NAP1L1, RLF, MARCHF6, TOP2A, S100A6, NPEPPS, SERINC3, RPL11,
NPM1, CALU, ITGB1, XPR1, ALDH3A1, MORF4L2, YBX3, STAT1, RPS24, PALLD, GOLGA4, DDX60L, PRKDC, ITSN1, BCL2L1, RRBP1, TKT, RAD21, RPS27A, FOXP1, YBX1, GARS1, ZEB1, RPS19, RSL1D1

Set: OTS514_Hs 766T
OTS514 perturbation in Hs 766T cell line (Tahoe Therapeutics)
